Organism: Homo sapiens
Source: Harmonizome dataset LINCS L1000 CMAP CRISPR Knockout Consensus Signatures
Set type: gene perturbation
Association: gene-gene associations by differential expression of gene A following perturbation of gene B
Measurement: gene expression by L1000 assay

Increased expression (250):
KRT19, CHP1, ANPEP, CFB, ANXA3, LCN2, CXCL8, S100P, KRT18, EIF5A, HSPA1A, BID, DHDDS, MAFB, PLBD1, LGALS3, SERPING1, ZNF91, ZIC1, FPR1, AKR1C2, FRS2, TMEM176B, ADIRF, GLUL,
TMT1A, CFH, NEFH, PSTPIP2, C1orf54, POLR2D, TRIP6, C1QB, CNTN1, XPNPEP1, LSM5, STC2, TACSTD2, C2, SERPINB1, F3, NEU1, FIS1, TFRC, TYROBP, PTN, CLDN7, MSMB, MAFF, TMEM176A,
PLAAT3, CD163, CXCL9, HSPA2, CHAC1, PRKAR2B, AKR1C1, ATF3, TGIF1, S100A11, SAT1, BBX, FCER1G, MBL2, CYP4B1, IFI27, PLAAT4, CYBA, ASS1, BEX4, PLSCR1, MDM2, SELENOP, GPX1, IRS2,
HSPB8, NNMT, TFPI2, GALNT1, PFDN4, PLK2, RTN2, FTH1, DEFA4, PEG3, CITED2, APOC1, KRT8, MT1M, C1QA, VNN1, KRAS, WASL, GPRC5A, ARMCX1, WFDC2, SERPINF1, H2AC6, FST, TMBIM1,
AQP9, GDPD5, UPP1, ADD3, LTF, MB, LYZ, PXDC1, ADAM9, CES1, ATG101, PF4, TPBG, PCDH17, MIR22HG, RND3, SAMSN1, SLC2A10, PFKFB3, CEBPD, GLIPR1, ELOVL2, YAP1, MFAP2, COBL,
MET, ZNF423, CPM, GALC, CD36, GSK3B, AHR, CCNB1, ARMCX2, ACSL1, IL1R1, PHLDA1, SGK1, MAPKAPK5, TNFAIP3, MXRA7, NID2, AMOTL2, CPVL, STOM, WSB1, CRABP1, CXCL2, RYBP, LRRC17,
WASHC4, CTBP2, IRF9, PPBP, AREG, OSBPL1A, LXN, JARID2, FOSB, S100A12, SELENBP1, CDH1, BAMBI, ZNF394, BTG1, CP, GAS6, FGA, TM4SF4, DYSF, NXF3, MYC, IFITM3, FXR1, AZGP1,
POP7, DYRK2, NIBAN1, SNAI2, STXBP6, TPD52L1, VAMP8, HIC2, CEACAM8, IFI6, LY96, BLVRB, PCSK6, CXCL13, FOLR1, IGF2BP3, CD63, RNASE6, MME, SECTM1, ALDH1A1, PPP1R1A, KCTD12, B4GALT5, SOD2,
KCNJ2, HMGCS1, ABHD6, NMRK1, BASP1, FAM110B, CTSL, UROD, ZBTB16, GABARAPL1, CRYAB, MMP8, CCL4, HBD, SLC27A3, FKBP14, INPP4B, EGFL6, COXFA4, CYBB, PLAUR, H2BC12, NINJ2, CX3CR1, SPINT1,
TPST2, H2BC5, FOS, DNM1L, FAM107A, LYRM4, AKR1C3, ORM1, TRIM8, GBP1, MRPL48, DSE, ICAM2, OSR2, GDF15, ELF3, MT1E, TESC, HOMER2, LYPLA1, WARS1, ITGAM, ATP2B2, KRT23, ID4

Decreased expression (250):
S100A7, CD200, HOPX, SPINK5, PTCH1, LY6D, KRT1, TSPAN7, TMEM45A, TYRP1, SPRR1B, KRT6A, UGT2B17, DMD, ENO2, PI3, CALML5, XPO7, MEF2C, DSG1, MTA1, FERMT1, CCN3, CRIP1, SLC39A14,
HOXC6, FABP7, FGFR1, SERPINE2, SPRR1A, CLCA2, HPGD, NVL, E2F2, GEM, SLURP1, HS2ST1, H1-10, NR2F1, DEGS1, CRCT1, PRKCA, KCNN2, CXCL14, AQP3, SPAG1, PRAME, KCNN4, ODAM, KIF20A,
F2R, LORICRIN, TNC, MOXD1, RGS13, IVL, FH, E2F5, FLNA, CRYBG1, SDC1, MARCKSL1, PTPRZ1, IARS2, KRT16, IRF8, KRT2, PLCG1, YTHDC2, EPHB2, DSC2, CYP27B1, FCGBP, IMPA2, COL4A3,
IKBKE, PSD3, KRT10, PRR7, TNFRSF17, S100A2, EAF2, AGPAT5, ACADM, CHMP7, LEF1, C7, FABP1, CXADR, SPRR2B, DSC1, SLC25A46, CEACAM5, ID3, UBR7, CBR4, SERPINB3, EEF1A2, ABCC3, COL7A1,
COQ8A, RTN4, CRIP2, UXT, KRT6B, ACP6, CHKB, ASF1A, SPIB, SLAMF1, NDRG1, USP7, JCHAIN, ECI2, CST6, PIN1, RHCG, KLHL23, TLCD3A, SLC5A6, UNG, DCHS1, TCF4, DKK3, FUS,
HEPH, PIP5K1B, DHFR, COG2, SLCO4A1, ASCL1, FBXO28, LMO3, CLCA4, LGR5, ME2, GRAMD1C, MICAL3, ATP1A1, NPTX2, PDE4B, SYNE2, PFKL, LRP4, KBTBD11, GLTP, NTRK2, SPON1, AMACR, ANXA5,
COL4A6, SLC3A1, COL18A1, TOX3, RBM38, IGFBP5, PLN, CDC42EP3, LRRC19, NFASC, RNGTT, RALGPS1, IFIH1, EPHX2, RCAN1, PGGHG, HMG20B, SERPINB4, TBC1D31, EDNRB, REG3A, LOXL1, CALD1, PBLD, CHEK1,
PASK, MSX1, SCEL, SLC23A2, SERPINB5, TGFBR3, EPB41L4B, TPD52, RFC5, SLC26A2, NCAM1, AMIGO2, P2RY14, SCN3A, RNF128, ADAM28, FANCL, F12, PIEZO1, ST3GAL6, CCR7, POLR3G, TGM3, CALML4, HOXB13,
TCTN1, GSTA4, FHOD3, CDC25B, RPS6KA1, MYBL1, GCH1, DMXL1, VCP, SI, TDP1, ATP1B3, WNT4, SLC47A1, PCYOX1L, ITGA3, FZD6, ARHGEF12, WFDC1, GCG, C1R, FAM3C, CD34, ENO1, CCDC28B,
LRIF1, TRIM14, PAPSS2, TTC3, POF1B, CD96, B4GALT6, EPAS1, ADAMDEC1, BRINP3, SPR, CCNF, EDEM1, SPOP, DPYSL3, PRELID3B, APOD, PIK3C2B, KLK8, ATP6V1B2, CDC7, KLK7, ASF1B, ADM, CELSR1

Gene list: REG1A
regenerating islet-derived 1 alpha. This gene is a type I subclass member of the Reg gene family. The Reg gene family is a multigene family grouped into four subclasses, types I, II, III and IV, based on the primary structures of the encoded proteins. This gene encodes a protein that is secreted by the exocrine pancreas. It is associated with islet cell regeneration and diabetogenesis and may be involved in pancreatic lithogenesis. Reg family members REG1B, REGL, PAP and this gene are tandemly clustered on chromosome 2p12 and may have arisen from the same ancestral gene by gene duplication. [provided by RefSeq, Jul 2008] (NCBI Entrez Gene Database, 5967)
Link: https://ncbi.nlm.nih.gov/gene/5967
